CPC013 SKB 24H-BRD-K27630390-10.0
Homo sapiens, Enrichr library LINCS L1000 Chem Pert

Set type: genes differentially expressed after treatment with a drug or compound
Resource: https://clue.io/

Up-regulated or higher (63):
BABAM2, C14orf93, ACOX1, ASB6, FXYD5, CDK13, BCLAF1, PTPRF, GRTP1, CLDND1, GGT1, BRAP, CPNE3, APOOL, DPT, ZNF814, PTK2B, GCAT, HEXB, SLC39A4, FMO3, DYRK2, ASF1B, EPRS1, DHRS12,
GTPBP8, RASGRP2, LOXL1, DNASE1L2, FN1, CASKIN2, ATXN2L, AVIL, ARMC6, CAND1, APOE, CCNI, CLEC10A, CCNF, ALDH1A3, ZNF813, AGA, CCL18, ITFG1, ARIH1, CDC14B, NFX1, AP1M2, GYG2, ZNF816,
ART3, GP9, TMEM50A, ELAVL4, ABHD2, CD58, DDX23, FGFR2, ALDH1L1, COMT, STAMBP, GINS1, ACTL6B

Down-regulated or lower (38):
LDLRAP1, CDC16, MTCL1, ASMT, COPS7B, ARL4D, OGDH, PIN1, ABCC6, KRT31, TEAD3, ZNF821, MRPS16, SLC5A6, BCLAF1, ZNF83, CHRNG, ADSL, GPD2, RRP12, ABI2, AKR1C3, PHKA1, BECN1, TM4SF1,
KBTBD2, COPS8, PARD3, PRPF18, LAMB4, CDK16, FERMT2, IGF2R, MPZL1, LHCGR, TMEM106C, DPT, TIMM17B
